# Phenylephrine (hydrochloride)_LS 180

Organism: Homo sapiens
Source: Harmonizome dataset Tahoe Therapeutics Tahoe 100M Perturbation Atlas
Set type: drug perturbation
Association: gene-drug perturbation associations by differential expression of gene following drug perturbation
Measurement: gene expression by RNA-seq

Phenylephrine (hydrochloride) perturbation in LS 180 cell line (Tahoe Therapeutics)

Increased expression (100):
- PABPC1 (poly(A) binding protein cytoplasmic 1)
- SLC12A2 (solute carrier family 12 member 2)
- HSP90AB1 (heat shock protein 90 alpha family class B member 1)
- TXNIP (thioredoxin interacting protein)
- ITGA6 (integrin subunit alpha 6)
- AREG (amphiregulin)
- DSPP (dentin sialophosphoprotein)
- FAT1 (FAT atypical cadherin 1)
- P4HA1 (prolyl 4-hydroxylase subunit alpha 1)
- LMO7 (LIM domain 7)
- PTMA (prothymosin alpha)
- NPM1 (nucleophosmin 1)
- KIF5B (kinesin family member 5B)
- EPS8 (EGFR pathway substrate 8, signaling adaptor)
- ASPH (aspartate beta-hydroxylase)
- ITPRID2 (ITPR interacting domain containing 2)
- WAC (WW domain containing adaptor with coiled-coil)
- FTH1 (ferritin heavy chain 1)
- KTN1 (kinectin 1)
- TPM3 (tropomyosin 3)
- RNF145 (ring finger protein 145)
- EZR (ezrin)
- SET (SET nuclear proto-oncogene)
- PCBP2 (poly(rC) binding protein 2)
- SRRM1 (serine and arginine repetitive matrix 1)
- VEGFA (vascular endothelial growth factor A)
- PTEN (phosphatase and tensin homolog)
- MED13L (mediator complex subunit 13L)
- ENO1 (enolase 1)
- ETS2 (ETS proto-oncogene 2, transcription factor)
- USP6NL (USP6 N-terminal like)
- TIPARP (TCDD inducible poly(ADP-ribose) polymerase)
- ATP2B1 (ATPase plasma membrane Ca2+ transporting 1)
- EREG (epiregulin)
- VMP1 (vacuole membrane protein 1)
- TOP2A (DNA topoisomerase II alpha)
- SF3B1 (splicing factor 3b subunit 1)
- GOLGA4 (golgin A4)
- RPL4 (ribosomal protein L4)
- FTL (ferritin light chain)
- NFAT5 (nuclear factor of activated T cells 5)
- BNIP3L (BCL2 interacting protein 3 like)
- PPP2R2A (protein phosphatase 2 regulatory subunit Balpha)
- EIF1 (eukaryotic translation initiation factor 1)
- FHIP1A (FHF complex subunit HOOK interacting protein 1A)
- USP34 (ubiquitin specific peptidase 34)
- MUC6 (mucin 6, oligomeric mucus/gel-forming (gene/pseudogene))
- CD164 (CD164 molecule)
- EPCAM (epithelial cell adhesion molecule)
- GPCPD1 (glycerophosphocholine phosphodiesterase 1)
- NCKAP1 (NCK associated protein 1)
- RBPJ (recombination signal binding protein for immunoglobulin kappa J region)
- EIF4A2 (eukaryotic translation initiation factor 4A2)
- ZFC3H1 (zinc finger C3H1-type containing)
- PAPOLA (poly(A) polymerase alpha)
- TPD52 (tumor protein D52)
- CHD1 (chromodomain helicase DNA binding protein 1)
- RBM39 (RNA binding motif protein 39)
- DSCAM (DS cell adhesion molecule)
- XPO1 (exportin 1)
- BIRC6 (baculoviral IAP repeat containing 6)
- GPBP1 (GC-rich promoter binding protein 1)
- ANTXR2 (ANTXR cell adhesion molecule 2)
- ECT2 (epithelial cell transforming 2)
- CENPF (centromere protein F)
- ZFAND3 (zinc finger AN1-type containing 3)
- CYP51A1 (cytochrome P450 family 51 subfamily A member 1)
- TIAL1 (TIA1 cytotoxic granule associated RNA binding protein like 1)
- CCNL1 (cyclin L1)
- HNRNPU (heterogeneous nuclear ribonucleoprotein U)
- SPATS2L (spermatogenesis associated serine rich 2 like)
- ZNF638 (zinc finger protein 638)
- LOC102724023 (glutamine amidotransferase class 1 domain containing 3B)
- DHX15 (DEAH-box helicase 15)
- SETD2 (SET domain containing 2, histone lysine methyltransferase)
- CLTC (clathrin heavy chain)
- LGALS3 (galectin 3)
- PDS5B (PDS5 cohesin associated factor B)
- PPP1R12A (protein phosphatase 1 regulatory subunit 12A)
- GTF2A2 (general transcription factor IIA subunit 2)
- ZNF654 (zinc finger protein 654)
- ATP13A3 (ATPase 13A3)
- TM9SF3 (transmembrane 9 superfamily member 3)
- PDZD8 (PDZ domain containing 8)
- FOXO1 (forkhead box O1)
- RIC1 (RIC1 partner of RAB6A GEF complex)
- STAG2 (STAG2 cohesin complex component)
- PNN (pinin, desmosome associated protein)
- DNAJC5 (DnaJ heat shock protein family (Hsp40) member C5)
- SLC38A2 (solute carrier family 38 member 2)
- SLC35A3 (solute carrier family 35 member A3)
- NAB1 (NGFI-A binding protein 1)
- FBXW7 (F-box and WD repeat domain containing 7)
- POLR2B (RNA polymerase II subunit B)
- CNOT1 (CCR4-NOT transcription complex subunit 1)
- MED13 (mediator complex subunit 13)
- MIS18BP1 (MIS18 binding protein 1)
- UBA6 (ubiquitin like modifier activating enzyme 6)
- CDH17 (cadherin 17)
- INSIG1 (insulin induced gene 1)

Decreased expression (100):
HSP90B1, HSPA5, TMSB10, GMDS, NDRG1, TPT1, TNS4, NPSR1, VCL, ONECUT3, LAMA4, CD55, NALF1, AGR2, PIGR, RPS8, RPLP1, ACTN4, ANXA2, RPS24, FHIT, CALR, LOC112694756, PRSS3, CEMIP,
RPS6, FLNB, SHB, NEBL, GRIN2B, ZC3HAV1, EGFR, SLC2A1, AGAP1, GPHN, ATP1B1, MYH9, PALLD, SEL1L, PDLIM5, KRT8, GPRC5A, PDE4D, NAALADL2, RPL34, MYO1D, LAMB3, RPS19, JUP, MUC5AC,
CADPS, MAML3, SLCO1B3, DLGAP1, EEF2, KLF5, SNTB1, CD44, DDX17, ZBTB20, ALCAM, RNF43, CCND1, EXT1, BCKDHB, SEC24D, FHL2, HSP90AA1, MDM2, FBXL17, ITGB4, EIF4G3, MAML2, ARHGAP6, NKD1,
NUCB2, TRPS1, IARS1, IMMP2L, RPS6KA5, FNDC3A, MPRIP, MTAP, SORBS2, POF1B, PDIA4, KIAA1217, ZSWIM6, MECOM, PARP4, S100A10, TNFRSF10B, IER3, RPS21, NPAS2, MAP4, EHBP1, WDR1, RPL9, ERC2
